Organism: Homo sapiens
Source: Enrichr library LINCS L1000 Chem Pert Consensus Sigs
Set type: genes differentially expressed after treatment with a drug or compound
Resource: https://maayanlab.cloud/sigcom-lincs/#/Download

Up-regulated or higher (246):
TACSTD2, ZNF562, COL3A1, PARP12, ATP1A2, CREB3L2, TMPRSS3, PKP2, PCNA, PLAAT3, BARD1, PAPSS1, IFI6, POSTN, DRAM1, TIMP3, TYMS, ZNF532, TCF4, CCR1, ASAP2, CXCL10, PKP1, XAF1, CUX1,
ISG15, AEBP1, AMDHD2, DPYSL2, REC8, ADGRG2, SYNM, L1CAM, RIN2, ANPEP, LMO2, MTUS1, TPD52, TFF3, WSB1, NFIB, HOXC6, LPCAT1, EFEMP1, CXCL11, CEP350, COL5A2, SMAD7, TSPAN8, STIP1,
CDCP1, CHD9, SOX9, IGFBP6, BCAR3, ASPM, RRBP1, LEF1, TBX3, WWC3, KIF14, FADS2, CD14, KANK2, ESPL1, NIPBL, SIX1, TENT4A, RSAD2, CD9, CDC20, SECISBP2L, MAFB, CTSZ, THBS2,
IKZF1, ROBO1, PDLIM3, TMEM100, ANP32A, PPP3CA, GAS7, OAS2, TIMP1, CACYBP, TAGLN, OSBPL10, TACC2, SLK, KIF5B, PFDN2, SPHK1, BST2, SERPINA1, HSPA1A, DUSP7, ARHGDIB, GOLM1, PRSS3, JADE3,
ZBTB20, APOD, LRRFIP1, HMGB1, SDF2L1, FEN1, ZCCHC2, CILP, RASL12, COL15A1, KIF18B, IL17RB, DNAJA1, CCP110, IFIT1, GPC3, DMXL2, SERPINA5, ALDH1A3, MN1, CAPN2, DICER1, SCGB2A2, RHOBTB3, SERPINB5,
KRT17, INPP5A, NBPF10, IFI27, IFI44, RFX5, CDKN2A, SLC39A6, DKC1, EIF4G1, ARG2, IRAK1, IFIT3, CRTC3, FMOD, IFI44L, MMP2, TCF7L2, NOP56, SMARCC2, CDKN2C, RET, KRT14, TGFBI, GABRE,
NCF2, CEP170, UCK2, PDGFRL, ARHGEF40, CCL2, FZD2, ITGB1BP1, ZNF586, ADAR, SKP2, FN1, TMEM176B, SFRP1, PRR15L, COL5A1, CD163, CDA, FGL2, PAXIP1, SLC24A3, TRAPPC3, APBB2, IGF2BP3, MSMB,
LIMCH1, S100A11, SLC20A1, NACC2, RRM2, GPRC5A, FXYD3, PCSK5, PDZD2, TRIP13, CCL8, HOPX, F13A1, LAMB3, TOP2A, HOXC10, MGP, VDR, PPP4R3A, CYP26B1, MCM7, PDE10A, SCUBE2, OAS1, OAS3,
LMO4, ISLR, GBP1, PPFIA1, KRT7, TYMP, DMTF1, PIK3C2B, NARS2, MX1, MXRA5, KRT18, ANXA3, GALNT2, SMYD3, SIX2, HTATIP2, LUM, TRIO, CSRP1, BICD2, MELK, SCGB1D2, COL10A1, CARD10,
KCTD12, RBM26, SUV39H1, IL1RN, ZNF185, NR3C1, PITX1, MCOLN1, SERPING1, SPARCL1, SOBP, CHD7, PALLD, LIMA1, COL16A1, FCER1G, NOTCH2, ACSL3, NR2F1, PMP22, NAA15

Down-regulated or lower (239):
ACOX2, ADAMTS1, ADAT1, ADM, AGPAT1, AK5, AKT3, ALCAM, ALDH6A1, AOC1, AP1S2, AREG, ARG1, ARMCX6, ATF3, ATP5MC2, ATP5PD, BCL11A, BCL2A1, BEX1, BEX3, CA2, CAPG, CBX7, CCL20,
CCNB1IP1, CCNG1, CD27, CD44, CD48, CD52, CD69, CDC42EP3, CDH13, CDH3, CDH6, CDKN1A, CEMIP, CHAC1, CIRBP, CITED2, CKB, CLCN3, CLDN5, CLEC2B, COL18A1, CORO1A, COXFA4, CPA3, CREBL2,
CRIP2, CSGALNACT1, CTH, CUTA, CX3CL1, CXADR, CXCL1, CXCL12, CXCL2, CXCL3, CXCL5, CXCL8, CYCS, CYP2A6, CYTIP, DAXX, DCT, DCUN1D4, DDAH2, DDIT4, DDT, DEFB1, DEFB4A, DIPK1A, DLK1,
DNASE1L3, DOK5, DUOX2, DUSP2, DUSP22, EFCAB14, EGR3, EIF3F, EIF3G, EIF3K, EIF3L, EMP2, EMX2, ENO2, EPHX1, EPS8, EVI2A, FABP7, FAM171A1, FCGBP, FGFR3, FGFR4, FOXG1, FTH1, FZD5,
FZD6, GAPDH, GBE1, GCH1, GGH, GJA1, GPC4, GPM6A, GPR183, GYPC, HBB, HDAC9, HLA-DOB, HMGN4, HPGD, HSPA2, HSPB1, ID1, ID4, IL7R, IPCEF1, ITFG1, JAM2, JUNB, KCNJ16,
KCNN2, KLF10, KLF2, KLRB1, KRT20, LAMP3, LAPTM4B, LBH, LDB2, LEFTY1, LITAF, LRRC31, LRRN3, LTB, LY75, LY96, MAFF, MAGEH1, MAL, MARCKSL1, MEF2C, MLF1, MOAP1, MRPL40, NDRG2,
NDUFB5, NEBL, NEU1, NMRK1, NPDC1, NR4A1, NRIP3, NRN1, ORAI3, P3H2, PADI2, PCLO, PDCD4, PDE4B, PDP1, PDZK1IP1, PFDN5, PFKL, PHACTR1, PHF1, PHKG2, PI3, PIEZO1, PLAAT1, PLAC8,
PLOD2, PLP1, PLPP3, PLPPR4, PNRC1, POLD4, PPP2R3A, PRG2, PRKCQ, PTX3, QPCT, RGCC, RGS1, RIPOR2, RNASET2, RPL10A, RPL29, RPL36, RSL24D1, S100A7, SALL1, SAT1, SCD5, SEL1L3, SELL,
SEMA5A, SERPINB4, SERPINI1, SGK1, SIRT5, SKAP2, SLC1A1, SLC25A14, SLC3A1, SLC67A1, SMAGP, SNCA, SPP1, STC1, STMN2, STOM, SV2A, TARBP1, TBC1D4, TCN1, TFPI2, TMEM14B, TMEM255A, TMEM38B, TMSB15A,
TNFAIP3, TNFAIP8, TOX, TSC22D3, TSPAN31, TXNDC9, TYRP1, UCHL1, VSNL1, YIPF5, YPEL5, ZBTB18, ZDHHC4, ZIC1

Set: Aminoguanidine
